# 1-HYDROXYANTHRAQUINONE

Organism: Homo sapiens
Source: Enrichr library LINCS L1000 Chem Pert Consensus Sigs
Set type: genes differentially expressed after treatment with a drug or compound
Resource: https://maayanlab.cloud/sigcom-lincs/#/Download

Up-regulated or higher (247):
AADAC, ABCA8, ABCC5, ACTA2, ADGRF5, ADGRG2, ADORA2B, AGR2, AGTR1, AHR, AMD1, APMAP, ARHGDIB, ARHGEF6, ASXL2, ATP2C2, ATP7A, BAALC, BAG2, BCAP31, CA12, CALD1, CALHM2, CALML5, CANX,
CCL21, CCN2, CCNF, CD70, CD9, CDC25B, CDC42EP1, CDH1, CDH11, CDK19, CEP57, CHGB, CHI3L1, CHI3L2, CHIC2, CHN1, CLDND1, CLGN, CLU, CNN3, CNPY3, COCH, COL21A1, COL2A1, COL6A2,
COLEC12, COMT, CPB1, CR2, CRIP1, CRNKL1, CSNK1A1, CSRP1, CSTA, CYBRD1, CYFIP2, DAPK1, DHRS2, DHRS7, DKK1, DLD, DLK1, DNAJA3, DNAJB1, DNAJB6, DNAJC12, DPYSL2, EN1, ENO2, ENPP1,
ENPP2, ENPP4, EPHB3, ERG, ERLIN1, ERMP1, ERVMER34-1, F5, FAM53B, FAR2, FASTKD1, FASTKD5, FCGBP, FERMT2, FGF13, FGFR1, FGFR3, FGFR4, FOXD1, FXYD3, GAS1, GCNT1, GLIPR1, GMFG, GNG11,
GPER1, GPM6B, GSTA1, GUCY1A1, HAL, HLA-DMB, HMBOX1, HMGCS1, HOPX, HOXC6, HPGD, HSPA2, HSPA4L, HSPA6, HSPH1, IARS2, IDH3B, IGF2BP3, IKZF1, IL17RB, ITM2C, ITPR1, JAM3, KIF20A, KRT13,
KRT6A, KRT81, LAMA4, LAMC1, LAMP5, LAPTM5, LAT2, LDB2, LONP2, LPAR1, LSP1, LY6D, LYPD3, MAN1C1, MAP7, MAST4, MAVS, MED13, MEOX2, MFNG, MGST2, MID1, MSN, MSX1, MT1E,
MT1F, MT1M, MTUS1, MYLK, NDRG1, NFASC, NFATC3, NOTCH1, NPTX2, NRN1, NSDHL, NTS, OLFML3, OSR2, P2RX4, P4HTM, PADI2, PCDH9, PCNA, PCOLCE, PDGFRA, PDIA4, PDK4, PEG3, PENK,
PERP, PFKL, PI3, PIEZO1, PIGB, PLCG2, PLIN2, PLSCR4, PLXNA2, PLXNB2, PNMA2, POLG2, PPL, PRRX1, PRUNE2, PSMD2, PTGER4, PTGES, PTX3, REEP1, RETREG1, RFC2, RFTN1, RNF44, RRBP1,
S100A7, S100P, SCGB2A2, SERPINA5, SERPINB2, SERPINH1, SLC23A2, SLC27A2, SLC38A2, SLIT2, SMARCA2, SMC1A, SNX5, SOX9, SPINK2, SPP1, SPRY1, SRGN, SRPX, SSBP2, SSR4, SYNM, TBC1D8, TDO2, TGFBI,
TIAM1, TIMM9, TMC5, TMEM158, TMEM230, TMEM45A, TMSB15A, TPPP3, TRIB2, TSPAN12, TWIST1, UNG, VCL, WASHC4, WDTC1, ZDHHC11, ZEB1, ZMPSTE24, ZNF227, ZNF304, ZNF395, ZNF586

Down-regulated or lower (245):
FUCA1, FIBP, AKAP7, ALDH1A3, LYZ, INPP4B, ALOX5, ERBB4, GPATCH8, UCP2, BST2, CBS, EPB42, SLC6A14, MME, CHST2, SRD5A1, CALCA, CD74, ODC1, CXCL1, TNFAIP8, NAT1, HBB, SLC4A1,
MXI1, PFKFB3, CD38, PPP2R3A, F3, TGM2, MMP10, CYB5A, CDCA4, HBD, CITED2, CA2, FHOD3, PFN2, PRDX2, GLRX5, ACKR3, EEF1A2, TUBB4B, CXCL9, UBE2E3, CCL20, TXNDC9, COL4A5, KDM5D,
MAPT, TENM1, PDHX, RESF1, WBP2, IFIT1, NRIP1, JAK2, KAT2B, AKR1C3, KRT18, CKB, SRPRA, MOCOS, PMEPA1, IRS1, ANXA2, OSBPL10, GRIA2, XAF1, ACP2, AMIGO2, EIF1AY, IKBKE, ANXA3,
TCFL5, SELENBP1, C4BPA, MXRA5, EHF, SPINK4, GPR137B, LGALS9, NUP85, ASNS, AKR1C2, UBQLN2, CDA, GSDME, NPTXR, OLFM4, ARL4C, PSTPIP2, IFI27, PRR15L, SLAMF7, GPX3, RAD23B, SERPINA1, SERPING1,
KLF1, EIF5, AP2B1, RASGRP1, P3H2, KRT7, FECH, ADAT1, SORD, HPX, FOSL2, AMDHD2, ASPH, PRKAR2B, CHMP4A, WSB2, NR4A2, BEX4, CCL8, BCL2L1, TRIM58, GIMAP4, MATN2, PDZK1, HERC5,
KRAS, IFI44L, PRPF4, PLSCR3, IFI6, GZMA, RSAD2, VCAM1, ITGA3, HS3ST2, DYNLT1, RLN1, SST, JPT1, SERPINE2, ARMCX2, EIF5A, FOSB, EIF4A3, DRAP1, FRZB, GNG10, UCHL1, WTAP, ALAS2,
KHNYN, IDO1, SIK1, CXCL6, CXCL2, WFDC2, CDV3, TBC1D16, AKR1C1, PPP1CA, ADA2, SULF1, RRAGD, LIMCH1, IL1R1, ANAPC15, BIN1, HBQ1, G0S2, LGALS3BP, GBP1, ISG20, CADM1, LAMB3, ATP6V0C,
RAB4A, PTHLH, TF, CXCL10, IFITM3, ACAA1, FPGS, EIF5B, MX2, HLA-E, BRD3OS, GSTT1, SCRN1, KIAA0753, ARHGEF12, CTSS, MX1, TMEM87A, CD40, HMBS, ME1, GREB1, LSM5, PDLIM1, NR1H2,
SNRNP25, BPGM, CAV2, APOE, CCNB2, GMPR, CNDP2, CIAO3, MRPL58, PDZK1IP1, NEU1, HLA-DQA1, SH3BGRL, SPINT2, SELENOP, DDX60, RARRES2, ISG15, KIF1A, ICAM1, TRIM44, TUBB2A, YWHAB, MSRB2, ADIPOQ,
AHSP, CIRBP, TUBG1, IFIT3, HERC6, MICAL2, HLA-DRA, EOGT, GSTP1, UROD, RAB2A, CD2, INHBA, ATP5F1E, NRIP3, NPY, LAMC2, LAMP3, E2F2, CXCL11
